Organism: Mus musculus
Source: Enrichr library RNAseq Automatic GEO Signatures Mouse
Set type: genes differentially expressed between conditions of a GEO RNA-seq study

Up-regulated or higher (250):
Niban1, Tcirg1, Pcyox1, Rnpc3, Mapk3, Mt2, Adgrl1, Akr7a5, S1pr3, Ildr2, Hcfc1, Cthrc1, Son, Rcn1, Cox14, Hexb, Arpc1b, Il6st, Hsd17b4, Gstm1, Plec, Tpr, Clu, B3glct, Sdc2,
Dazap2, Ube2i, S100a1, Cp, Syngr2, Wbp1, Metap2, Renbp, Ssrp1, Pfn1, Pgam5, Flii, Rab10, Atp1b3, Cpne3, Dapl1, Chrdl1, Rbms2, Mpc1, Nfat5, Ndufaf2, Sat1, Gnas, Ftl1, Cd63,
Fads3, Ly6e, Tsen34, Qpct, Gm10401, Zfp207, Rnh1, Actb, Elp2, Hsd3b7, Tapbp, Spp1, Chi3l1, Nxf1, Ucp2, Ythdf3, Fgfr1, Dkk3, Cenpb, Gpx8, App, Grn, Fth1, Orai3, Gns,
Lcn2, Bltp2, Anxa5, Ece1, Inf2, Id1, Ctsb, Ergic3, Tmed2, Fgfr2, Cyba, Rab32, Pdpn, Nek6, Ddr2, Ndufs8, Slc2a1, Mgst1, Tmem59, C4b, Tmem175, Tm9sf3, Cstb, Srsf10, Gabarap,
Gja1, Srprb, Cadm1, Itgb1, Gak, Dnpep, Efnb2, Cntf, BC023829, Tmem164, Gas1, Sap18b, Ephx1, Tkt, Sdhb, Fam216a, Ddr1, H2-K1, Sqstm1, Slc3a2, Fam120c, Niban2, Fads1, Snrpe, Slc35b2,
Actn1, Tln1, Ctnnb1, Pla2g5, Crym, Cd47, Lamp2, Tns1, Mapre1, Clic1, Tspo, Add3, Gcsh, Aldh1a1, Parp1, Bcap31, Serpina3n, Rhoa, Ppib, F11r, Sf3b1, Tmsb4x, Ifitm3, Cd81, Tmem176a,
Wasf2, B2m, Sh2b1, Txnrd1, Ctnna1, Atp6v0e, Neo1, Lamp1, Hbp1, Tmem120a, Paics, Jtb, Ccnd2, Ilkap, Ctsd, Pnp, Acsl4, Sspn, Gsta4, Arfrp1, Aprt, Sparc, Ptbp1, Isyna1, Glg1,
Hax1, Stoml2, Ftl1-ps1, Dhcr24, Snx6, Mab21l1, Arglu1, Cnn3, Laptm4a, Rgl2, Lrp10, Pja1, Prdx4, Serping1, Tgfb2, Fat1, Mest, Plin2, Prdx1, Samd14, Usp9x, Trpm3, Lgals3, Map2k3, Notch2,
Anapc2, Ptpra, Mrps6, Efemp1, Selenof, Pdia4, Tmem176b, Mbd2, Nudt4, Tuba1c, Ppig, Pals2, Pax6, Tmem35a, Palld, Mrpl34, Slc39a1, Efhd2, Fzd1, Cd320, Ddx39b, Arhgef19, Tst, H2-D1, Dad1,
Stat3, Flot2, Tspan3, Arpc5, Capg, Tsc22d1, Pdia3, Tm2d1, Irak1, Surf4, Htra1, Hmox1, Il33, Psme1, Prdx5, Arid1a, Sdc4, Znrf2, Ifitm2, Lrp1, Flna, Tmem14c, Iscu, Ppm1h, Aamp

Down-regulated or lower (250):
1700037C18Rik, 4930433I11Rik, 4930442H23Rik, 4930515G13Rik, A230072I06Rik, A330044P14RIK, Abcd2, AC140365.1, AC202135.1, AC233742.1, AC234645.1, Acad9, Adam28, Adam34l, AF067063, Agxt2, AI606181, Apol6, Arr3, BB287469, C1ql2, C1qtnf7, Calb1, Cartpt, Catsperg2,
Ccdc121rt3, Ccdc167, Ces1b, Ces3b, CH36-169F23.5, Cibar2, Ciroz, Cldn23, Clvs1, Cphx1, Cplx1, Cryba1, Cryba2, Cryba4, Crybb1, Crybb2, Crybb3, Crygb, Crygc, Crygd, Ctcfl, Cts3, Crp, Ecm2, Ermn,
Ern2, Esp15, Esrp1, Fam151b, Fbxo15, Fmn2, Frrs1l, Fut9, Gabra1, Gchfr, Glb1l3, GM10025, GM10715, GM10717, GM10718, GM10719, GM10720, GM10721, GM10722, GM10800, GM10801, GM11168, GM11236, Gm12757, Gm13033,
Gm13108, Gm13260, Gm13341, Gm15951, Gm16011, Gm16485, Gm17067, Gm17131, Gm17267, GM17535, Gm17969, Gm19203, Gm1980, Gm20736, Gm20806, Gm20809, Gm20854, Gm20865, Gm21035, Gm21064, Gm21292, Gm21489, Gm21719, GM21732, GM21738,
Gm21759, Gm21773, Gm21788, GM21833, Gm21882, Gm21913, Gm28136, Gm28253, Gm28303, Gm28330, Gm28533, Gm28551, Gm28677, Gm28788, Gm28819, Gm28917, Gm28969, Gm28990, Gm29000, Gm29178, Gm29179, Gm29352, Gm29474, Gm29558, Gm29617,
Gm33815, Gm3488, Gm3665, Gm3667, Gm37601, Gm38356, Gm42581, Gm42661, Gm42857, Gm42927, Gm43070, Gm44245, Gm44503, Gm44821, Gm44845, Gm44984, Gm45038, Gm45105, Gm5254, Gm5458, Gm5464, Gm5841, Gm7135, Gm7985, Gm8082,
Gm8752, Gm9443, Gm9742, Gmnc, Gnat2, Gsc2, H1f5, Hmga1b, Hoxb4, Hrnr, Hsd3b2, Htr3a, Htra4, Ifi213, Ighg2b, Il36rn, Impdh2-ps, Itk, Kcnb2, Krt32, Krt4, Lenep, Lgsn, Lim2, Lypd5,
Mael, Mc3r, Mcpt9, Mdfic2, Mef2a, Mip, Mroh9, mt-Nd6, Mup2, Naip6, Omg, Oog3, Opn1mw, Opn1sw, Or2y1f, Or56b34, Or5a21, Pde6a, Pgm2l1, Phf20-ps, Pira2-ps2, Plag1, Pramel43, Pramel59, Prdm14,
Prl7c1, Prr16, Prss28, Rab33a, Dsc1, Rex2, Rgsl1, Rnf32, RP23-154H18.2, RP24-347O5.11, Rph3a, Rpsa-ps5, Rpusd2, Sdr42e1, Serpina10, Serpina3a, Shank1, Slc10a2, Slc16a8, Gda, Slc43a1, Slc66a2, Sly, Spata31d1c, Srsy,
Ssbp2, Stk32a, Styk1, Sult2a8, Sult6b1, Tcstv2b, Terb1, Tex22, Tex44, Tmem229b, Tmem269, Tmprss11b, Ugt2b34, Ugt2b35, Usp9y, Vmn2r-ps104, Vmn2r-ps149, Vmn2r22, Vmn2r31, Vmn2r85, Vmn2r86, Vwc2l, Zfp277, Zfp534, Zfp677

Gene set: Tgfβ Repair Mus Musculus GSE132140 1
Study: GSE132140
